Set: Mrnas Lncrnas Eosinophilic Asthmatics GSE106230 2
Species: Homo sapiens
Database: Enrichr library RNAseq Automatic GEO Signatures Human
Study: GSE106230
Set type: genes differentially expressed between conditions of a GEO RNA-seq study

Up-regulated or higher (250):
AC012314.1, AC012314.2, AC012314.3, AC012314.4, AC012314.5, AC012314.6, AC018755.18, ACO2, AD000671.6, ADA, ADCY3, ADISSP, AFF1, AKR1B1, ALOX12, ANKRD36BP2, ANLN, APOBEC3B, APOL3, ARHGAP12, ASCC2, ASPDH, ATIC, ATP5F1C, BAG1,
BBOF1, BCAM, BRD4, BRMS1, BTF3, C1QBP, C22orf23, CALR, CBX6, CCDC71, CCR7, CD248, CD3D, CD3E, CD4, CD74, CD79A, CD8A, CD8B, CDC42EP2, CDK11A, CDYL, CEACAM22P, CETN2, CHGA,
CHMP2A, CLPTM1, CLU, CPSF1P1, CRAT, CSNK1G3, CST3, CST7, CTB-50L17.10, CTD-2192J16.22, CTSW, DAP, DPCD, DYSF, E2F2, ECE1, ECHS1, EEF1D, EEF1G, EEF2, EHD3, EIF3C, EIF3G, ELK4, ENO1,
EPB41, EPB42, F13A1, FAXDC2, FBL, FBXW7, FITM1, FKBP3, FLACC1, FLOT2, FOXO4, FZD5, GNG11, GPAT2, GRN, GTF2F1, GTPBP1, GUCY1A1, GZMH, H1-3, HIVEP3, HLA-A, HLA-DRB1, HLA-DRB4, HNRNPM,
IGF2, IGF2BP2, IGHM, IL12RB1, IL18RAP, IL2RG, ITGA2B, ITGAL, ITGB5, KRT23, LAG3, LAMP1, LARP1, LGALS3, LGALS3BP, LLNLF-173C4.2, LLNLF-176F2.1, LNPK, LNX2, LRRC8A, LSP1, MAN1A2, MAP7D1, MCM2, MDH2,
MEFV, MFN2, MICAL2, MICALL1, MMP9, MTRNR2L12, NAPA, NAXE, NEIL2, NELFE, NFAM1, NFATC3, NFIX, NOB1, NPDC1, NUCB1, NUP62, OPTN, PCNT, PES1, PI3, PLAAT4, PLEKHO1, PLVAP, PMS2P6,
POLR2A, POMC, PPAN-P2RY11, PPARD, PQBP1, PRAM1, PRKAR1B, PRKCSH, PRKD2, PSMD4, PSME1, RAD23A, RANBP10, RASA4B, RGS3, RNF40, RP11-111H13.1, RP11-229P13.27, RP11-343C2.11, RP11-574F21.3, RPL10, RPL13, RPL13A, RPL19, RPL21,
RPL23A, RPL23AP42, RPL24, RPL27, RPL27A, RPL29, RPL3, RPL35, RPL36, RPL38, RPL7, RPL7A, RPL9P8, RPLP0, RPS10, RPS14, RPS15, RPS18, RPS19, RPS20, RPS27A, RPS3, RPS3A, RPS4X, RPSA,
RUNDC3A, S100A9, SELP, SETD3, SF3A1, SGTA, SHISA4, SIGLEC14, SLAIN1, SLC15A3, SLC25A6, SLC35A4, SLTM, SNRPD2, SPTB, STAT5A, SUPT5H, SYNPO, SZRD1, TAPBP, TCL1A, TLN1, TMEM92, TMOD1, TMSB10,
TNIP1, TNS1, TP53I11, TRAC, TRBC2, TRIB3, TRIM26, TRIM58, TTPAL, TULP2, UBAP1, UBC, UBE2O, UBXN1, VAMP5, VARS1, VAT1, VIL1, WAS, WASF2, XXBAC-BPG32J3.20, YJU2, ZMAT2, ZNF324, ZNF467

Down-regulated or lower (250):
SFMBT2, LMBR1, CCDC112, NBPF2P, IQCF3, S100P, CRX, IGHG4, SLC25A36, EPAS1, OXER1, GK5, IPO11, CA8, FRRS1, RBBP8P1, RP11-676B18.2, THEM4, PRXL2C, RP4-591B8.2, SLC35D1, ARMC1, SOCS2, SPPL3, GNAQ,
MS4A2, ANAPC4, IL33R, PRKAB2, GPR153, RHOXF1P1, ARHGAP10, DPY19L2P2, NBPF9, SMPD3, ASRGL1, TYW5, VSTM1, SMAD5, ZNF718, UPK3BL1, TUBGCP4, INPP5B, CCL4L2, CCL3L3, C9orf40, CMTR2, PRSS33, CTD-2026D20.3, C12orf60,
XPOT, STXBP5, RP11-177C12.4, USP49, FBXW8, NBPF26, CDKL3, RP11-176H8.1, ZNF431, SH2D1B, KLF8, RP11-458D21.5, CDH26, RNF125, TRIM36, IMPDH1P10, PIK3R6, DCAF13, CREG2, GFOD1, IL9RP3, LPAR3, SRGAP3, CD300LB, ACCS,
DBR1, CHPT1, AP3M2, IKZF2, SLC60A2, UTS2, NIPAL4, FCGR2C, AOC1, TM7SF3, PDXDC2P, SPIN4, PDE4D, ALOX15, MRPL19, PMS2P7, TNFAIP8, IYD, SLC13A4, WDR41, RWDD4P1, DYRK2, KCNE1, ZNF81, CD46P1,
TVP23C, PCDHB1, GAPDHP42, GPR52, CNKSR2, SEC22C, ZNF774, GRB10, VAMP1, TMEM273, ABTB2, HCFC2, CRACR2B, RP3-509L4.3, SH3GL1P1, OLIG2, ADAM9, SIRPD, SLC7A6, CAT, RP11-616K22.1, STT3B, BACE2, GTF2H2B, PGM2,
ENC1, LYVE1, PIGCP1, HLA-DRB5, RGPD8, SLFN12L, SGK1, ADGRE1, DPY19L1, DACH1, TM6SF1, PPFIA4, BRI3BP, RPS6KA2, SLC29A1, AC213203.1, PLEKHA8, OLIG1, TMEM39A, UBA5, LRATD2, IL9R, RP11-767L7.2, TMEM65, ZNF841,
TRGV7, ZNF440, EFCAB11, CLC, RP11-382A20.3, FAM180B, GOLGA8R, SMIM8, NRG1, CCDC170, KCTD7, AP4B1, PRKCI, CYP4F12, RAB44, TAF1D, CLINT1, PGBD2, ZNF141, FCGR3A, LGALS12, RP11-43D4.2, CASP3, ZNF736, ACER3,
ACSM3, C3AR1, SPNS3, SLC18B1, MFSD6L, ADAMTS7P1, SORD, CTC-479C5.6, IGHV1-3, CCDC144A, ABCC5, DAPK2, ACACB, POLR3B, BTBD6P1, CH507-9B2.9, IL5RA, ACAD11, RP3-449O17.1, HAUS3, PTCD2, CDCA4P4, GIPR, MARK2P8, CCL4,
SLC67A2, ITSN1, C7orf25, RAB11FIP1P1, PEDS1-UBE2V1, LPAR1, GAPT, DSC2, TEC, SYNE1, PDGFD, ADRB3, NUDT3, ADGRE4P, RP11-488L18.4, CACNG6, PDIK1L, RP11-555K12.2, FAR2P1, PNMA6A, TBX1, PHTF2, CD9, THUMPD1, GRK3,
OGT, ARL5A, ALDH6A1, SLC19A2, SLC4A8, SIGLEC8, SPDYE2B, GPR137B, SUSD1, CACNG8, FAM181B, ARL6IP6, FGFR2, AKAP11, SLCO4C1, TMEM38A, ZNF630, AK6, PAM, CYSLTR2, NOTCH2NLA, EPN2, WDR11, RMP64, STAG3L4
